11 Mutants Generated Result GSE131416 2
Homo sapiens, Enrichr library RNAseq Automatic GEO Signatures Human

Study: GSE131416
Set type: genes differentially expressed between conditions of a GEO RNA-seq study

Up-regulated or higher (250):
ABCA12, ABCB6, ABHD4, ABTB2, ACHE, ACTA2, ADAMTS7, ADGRG1, AHNAK2, AJUBA, AK1, ALOXE3, ALPP, ALS2CL, AMOTL2, ANKRD33B, ANO9, APAF1, APLP1, APOBEC3D, AQP3, ARC, ARHGEF17, ASS1, ATF3,
ATG2A, AVPI1, BLCAP, BMP1, BTBD19, BTG2, CA2, CASZ1, CCDC3, CCN1, CCN2, CCND3, CDC42BPG, CDIP1, CDKN1A, CES2, CGB7, CHRD, CITED2, CLIC3, CMBL, COBLL1, COL27A1, CORO2A, CRISPLD2,
CRYBG2, CSF1, CSRNP1, CYFIP2, CYSRT1, DDB2, DGAT1, DGKA, DISP2, DMPK, DNAI3, DPYSL4, DSC3, DUOX1, DUSP14, DUSP5, E2F7, EFNB1, ELL2, EPHA2, EPHB3, EPHX1, EPN3, EPPK1, EPS8L2,
ESPN, ESRP2, EXOC7, F3, FA2H, FADS2, FAM219A, FAM222A, FAS, FBXO2, FBXO44, FDXR, FGFR3, FHL2, FLNA, FRMD8, FSTL3, FUCA1, FXYD3, GADD45A, GALNT5, GCH1, GDF15, GINS4, GLIPR2,
GLTP, GRIN2C, GRN, HAP1, HAPLN3, HES2, HLA-B, HSPA4L, HSPB8, HSPG2, HYAL1, IFI30, IGF2, IKBIP, IL17RB, INAVA, INKA2, INPP1, IQCN, ISG15, KAT2B, KCTD11, KLHL30, KRT80, LAMA3,
LAMC3, LAMP3, LDB1, LMF2, LOXL4, LRATD2, LRPAP1, MARCHF2, MDK, MDM2, MFGE8, MICALL1, MICALL2, MIMS2, MORC4, MTNAP1, NADSYN1, NATD1, NDRG1, NEU1, NEURL1B, NGFR, NINJ1, NIPAL3, NKX1-2,
NPEPL1, NR4A1, NTN1, OLFML2A, OPTN, OSBPL7, P2RY2, PDGFB, PEAR1, PGF, PGPEP1, PHLDA3, PIDD1, PISD, PLCXD2, PLK2, PLK3, PLXNA3, PLXNB1, PML, PODXL, POLH, POLR2A, PPM1D, PRKAB1,
PRKAB2, PRODH, PROM2, PSTPIP2, PTGES, PTPRE, PTPRU, RAB37, RAD51C, RALGDS, RHOD, RIN1, RNF19B, RPS27L, RRM2B, RTL5, SAT1, SDC4, SEMA3B, SERPINB5, SERPINE1, SESN1, SFN, SIDT2, SLC12A4,
SLC30A1, SLC39A13, SLC4A11, SLC9A1, SMTNL2, SORCS2, ST6GALNAC2, STAT3, SULF2, SUSD6, SYTL1, TAP1, TAX1BP3, TBC1D2, TEP1, THBS1, TIGAR, TINAGL1, TINCR, TLCD1, TMBIM1, TMEM40, TMEM59, TNFAIP2, TNFRSF10A,
TNFRSF10B, TNFRSF10C, TNXB, TP53I11, TP53I3, TP53INP1, TRAK1, TRIM26, TRIM3, TRIM35, TSPAN18, TUBA4A, TUBB6, VCF1, VDR, VSIR, WHRN, XPC, ZFP90, ZFYVE1, ZMAT3, ZNF324, ZNF440, ZNF561, ZNF703

Down-regulated or lower (250):
AARS1, ABHD10, ABHD14B, ACSF3, ACTG1, ADAM19, AGPAT3, AKAP12, ALDH18A1, ANKRD27, ANO1, ANP32B, ANP32E, ARHGAP18, ARHGAP19, ARHGAP39, ASNS, ATF4, ATP11A, ATP5MC2, ATP5PO, AZIN1, BAHCC1, BCL2L12, BCL9,
BCOR, BLTP3A, BOP1, BUB1, BUB1B, C1QBP, CAPN15, CARM1, CBFA2T3, CCDC57, CCNA2, CCNB1, CCNF, CCNY, CDC20, CEP20, CERK, CFD, CLPTM1L, CNOT12, CNOT7, CPOX, CTDSP1, CUTC, DAZAP1,
DBN1, DCLRE1A, DDX10, DENND11, DHX15, DIRAS1, DLAT, DOCK1, DPH5, DUS1L, DVL1, EDF1, EEF1A2, EIF4A2, EIF4B, EPRS1, ERRFI1, ETV5, EWSR1, EXOSC8, FAAP100, FAF1, FAM120A, FAM171A1, FAM20C,
FAM3C, FARSB, FASN, FBXL16, FGF19, FKBP4, FRAS1, GARS1, GART, GCSH, GPS1, GPX8, GRK6, GSTO2, GTPBP6, H2AX, HAGHL, HIPK2, HK2, HMGA1, HMGCR, HNRNPA1, HNRNPA3, HNRNPD, HNRNPDL,
HS3ST1, HSP90AA1, HSP90AB1, HSP90AB2P, HSPA9, HSPD1, IARS1, IARS2, ID1, ILF3, INTS13, INTS3, KCTD15, KCTD20, KIF20A, KITLG, KSR2, LAS1L, LMNB1, LMNB2, LRBA, MAGI1, MALL, MAP3K4, MAP4,
MARS1, MCM6, ME1, MED16, MEST, METRN, METTL26, MKKS, MLST8, MRFAP1, MRPL24, MRPL3, MRPS34, MT1E, MT2A, MTHFD1L, MTHFD2, MUM1, NBN, NCAPD2, NME4, NPDC1, NPM3, NPRL3, NR2F1,
NSD2, NTSR1, NUP98, ONECUT3, PABPC4, PAICS, PCBD1, PCDH7, PCK2, PDCD11, PDE4B, PFAS, PFN2, PHF19, PHGDH, PHLDA1, PLK1, PMP22, PPP3CA, PSAT1, PTGES3, PTGFRN, PTMA, PTMAP5, PTPRG,
PYCR1, RABL6, RAC3, RAD23A, RBM14, RBMX, RCC1, RNF141, RNF220, RPL10A, RPL21, RPL22, RPL22L1, RPL3, RPL31, RPL3P4, RPL4, RPL5, RPS14, RPTOR, RSAD1, SAPCD2, SCD, SET, SF3B3,
SIN3A, SKI, SKP2, SLC16A3, SLC19A1, SLC25A10, SLC38A10, SLC38A2, SLC7A1, SLC7A11, SLC7A2, SNRPA, SNX9, SQLE, SRP72, SRSF2, SRSF3, STK39, STMN3, STRA13, STUB1, SYNCRIP, SYT1, TACC2, TBC1D16,
TBL1X, TCEA1, TCF25, TCF7L2, THEM6, THRAP3, TMED10, TMX2, TNFRSF6B, TOMM20, TOMM6, TPD52, TRIB1, TRIB3, TSEN15, TUBB, TUBBP1, TUBE1, UBE2J1, USP13, WARS1, XPOT, YARS1, ZMYM3, ZNF496
